PGE2
Mus musculus, PTMsigDB

Category: sites that change under a treatment, curated by PhosphoSitePlus

Proteins with sites that go up (4):
- Creb1 (cAMP responsive element binding protein 1): S133 up; PMID 12091337, 23241891
- Mapk1 (mitogen-activated protein kinase 1): T183 up; Y185 up; PMID 20980255, 17683809, 26442583
- Mapk14 (mitogen-activated protein kinase 14): T180 up; Y182 up; PMID 20980255, 20362052
- Mapk3 (mitogen-activated protein kinase 3): T203 up; Y205 up; PMID 17683809, 26442583
